# nimodipine-6480

Organism: Homo sapiens
Source: Harmonizome dataset CMAP Signatures of Differentially Expressed Genes for Small Molecules
Set type: small molecule perturbation
Association: gene-small molecule associations by differential expression of gene following small molecule perturbation
Measurement: gene expression by microarray

Increased expression (100):
A2M AAGAB AASS ABCD4 ABHD6 ACVR1B ADAM22 ADAM3A ADGRE2 ADGRL1 AKR1B10 AKT3 APBA1 APBA2 ARHGEF17 ART4 ARTN ATP6V1B1 BTG4 CASP1 CDKN2A CHD5 CHRNA4 CLBA1 CMKLR2
COA1 COL14A1 COMT CPN2 CRYAB CST4 CTIF CUL7 CXCR2 DEFA4 DGCR5 DUOX2 FAM182B FASLG FASTKD2 FCGR2C FGB FLJ11292 FPR1 FRMPD1 G6PC2 GABRD GLP1R GPR68 GUCY1B1
HCN4 HFE ICOSLG IFIH1 IGFBP5 IL1RAP ITGB4 KCND3 LCOR LILRB3 MAP3K13 MAPRE2 MEG3 MFGE8 MTMR3 NEURL1 NPR1 NR4A2 OASL OXCT2 PARVA PCDH11Y PDE4DIP PDE6B PHTF2
PITX1 PLEKHG3 POMT2 PPARD PTPRB RBM12B RBP4 RUNX1 S100A8 S100A9 SLC2A2 SLC4A5 SOX10 SOX5 ST3GAL6 SVIL TFAP2B TNXB TRPV6 VAC14 WNT8B ZFPL1 ZNF532 ZNF814 ZXDB

Decreased expression (98):
A4GALT, ABI3BP, ACTL8, ADGRG2, ADM, AGO3, ANKRD2, ARHGEF28, ATAD5, BAHD1, BICRA, C10orf95, C14orf93, CHRM3, CIDEC, CILK1, CWF19L1, CXADR, CXXC4, CYP26A1, EFNA3, EGFL7, F3, FBXW7, FSTL3,
GLI3, GNG4, GRAMD4, GTF2I, H1-5, H3C11, HOXC5, HP1BP3, IFT70A, IL17RA, IPO8, IREB2, IRF1, KLHL27, KREMEN2, LOC100131532, LOC257152, LRIG1, LRRC61, LYRM9, MANBA, MICOS10P1, NELL2, NFE2L3, NLGN1,
NPTX1, NRSN2, NUDT18, NUDT6, NUP62CL, OPA3, OTUD3, OVGP1, PADI1, PCBP4, PCDHA9, PHC1, PHEX, PLCXD1, PLD2, PLEKHO2, PMCHL1, PRELID3A, PROS1, RAB23, RASSF8, RPL23AP32, SLC3A1, SPINK4, STAG3L4,
STARD5, SUPT3H, SUZ12P1, SYCP2, SYNGR3, THNSL2, TM6SF1, TMEM158, TRDMT1, TRPC5, TUBA3C, UBTD1, USP27X, ZNF16, ZNF204P, ZNF254, ZNF37BP, ZNF442, ZNF516, ZNF552, ZNF586, ZNF623, ZNF804A
